Set: LAX1
Species: Homo sapiens
Database: Harmonizome dataset LINCS L1000 CMAP CRISPR Knockout Consensus Signatures
Description: lymphocyte transmembrane adaptor 1.  (NCBI Entrez Gene Database, 54900)
Link: https://ncbi.nlm.nih.gov/gene/54900
Set type: gene perturbation
Association: gene-gene associations by differential expression of gene A following perturbation of gene B
Measurement: gene expression by L1000 assay

Increased expression (248):
COG7, PRPF4, WDR7, AKR1C2, A2M, TGM2, MLPH, SSBP2, TRIB2, NELL2, VEGFA, AKR1C1, SCNN1A, BCHE, NR2F1, MEIS2, CCL4, SLPI, NPEPL1, DPYD, ZDHHC6, COL6A3, AKR1C3, CES1, SMC1A,
EGR2, ACP3, KYNU, IGF1, G6PD, WNT5A, AOPEP, HS2ST1, CXCL9, ABCC3, PAK1, CNPY3, LAMP3, SORD, S100A2, SMCO4, FCGR2B, MMP10, NR4A2, COL7A1, NBL1, STEAP1, DES, CHAC1, BCAT1,
RAD23B, SIX1, CAV2, RTN1, RXRA, MSMB, NQO1, SGPL1, GANAB, PRDX2, PSMD4, TGFB3, ALOX5, PACSIN2, COL4A5, LAMA4, PIR, IGFBP4, KRT17, SCGB1A1, SRGN, GPX2, SERPINF1, PGD, SIX2,
PTN, LDB2, COL4A6, SPRY1, GNE, GPR65, DAPK1, PER3, LPAR6, PBX1, ANOS1, FN1, FBXW2, NR1H2, S100P, CLEC7A, SLC31A1, SRD5A1, IRS2, TIMP3, ENO2, GABRE, EPHB2, NMU, LGALS3BP,
NCF2, DIPK1A, TGFBI, INHBB, GSTA4, CD93, BHLHE41, WNT5B, TADA2A, NAT1, F8, TMEM164, KLK3, NID1, TBC1D8, CXCL10, IARS1, MCOLN1, NEBL, NVL, CP, TRIOBP, HLA-DPA1, SERPINB3, PBX3,
SLC1A5, LAMB3, KANK2, NQO2, NREP, FBP1, SCEL, UNC13B, ADGRG2, KRT13, PRKDC, DMXL1, PRUNE2, SLAMF7, AKR7A2, FKTN, CYP4F3, KRT1, ADGRF5, IGLL1, CCR5, AHNAK2, IDH1, POLE3, NBEA,
GJA1, PDLIM3, PPT1, FANCL, C1QA, CLEC4A, LGALS13, TMEM230, MATN2, CHRDL1, TM6SF1, OLR1, EGLN3, RGS1, TRMT5, IL1RN, BRD3, PITX1, PEX14, HSD11B1, KCTD3, PAN2, TTC3, FUS, STON1,
COL5A2, SLC38A6, SVIL, PLCB1, PRKCA, ANG, TACC2, BMERB1, MUC4, GIMAP4, DEGS1, CD2, SERPINB4, GCLC, FRMD4B, HSPA13, C7, ANXA9, RARRES2, TMX4, PCGF2, ARL3, NELL1, SORBS1, ERBB3,
COPS7A, MTUS1, IL2RB, UBR4, NUCKS1, CHI3L1, TRIM29, R3HDM2, VKORC1, CSTA, LYPD1, CDK14, ELOVL4, IL10RB, ALDH1A3, DROSHA, PDE4D, IGFBP3, AKR1B10, CSAD, LEPROTL1, RRBP1, ATP9B, COX15, PLEKHO1,
LPCAT1, MSLN, ZFP36L1, HERC1, COLEC12, SMYD2, SNRPB, ADRA2A, ADORA2B, ACTG2, MMP12, ITGB2, JARID2, FGR, PCYOX1L, FLNA, ALOX5AP, MUC5B, CNN1, ADGRA2, ALG8, TNFAIP2, MAVS

Decreased expression (250):
MAP7, PROM1, FOLR1, MT1X, SGK1, ISG20, SFRP1, MT1G, CYBA, EFHD1, MT1F, TPD52L1, FABP1, SLC26A3, CLU, CRYAB, EEF1A2, TSPYL5, MTCL1, SYNGR3, GADD45A, H2BC5, SST, TSC22D2, CRIP1,
F2RL1, SLC38A1, UGT2B28, CASP2, FNDC3B, MB, CA2, NT5E, PLOD2, MT1H, STAG3, CKS2, DLK1, KRT20, EXOSC4, IFNGR1, NRCAM, AREG, MFAP5, BMP2, LRRFIP1, CA12, EIF5A, H1-2, SCGB2A1,
RCAN1, RRAGD, HEPH, PERP, CRABP1, TXNIP, MT1E, LMO2, EIF1AY, PDP1, DEPTOR, MYB, SCGB1D2, MARCKS, ANKRD11, CGA, RNASE1, PDGFRA, CDC20, GLS, PCK1, KLK5, PEG3, MAP1LC3B, ABCB1,
ARHGAP29, BEX4, HOXC6, MT1M, EHHADH, RUFY3, QPCT, ATP1B3, APOA1, P2RX5, PPIF, BMP7, RND3, GGT1, ACSM3, TAC1, TPD52, FAM171A1, HEBP2, SLCO4A1, GPX3, FTH1, FGF9, COMMD8, HDDC2,
EIF2S3, GPA33, FIS1, TAF10, HNRNPL, TFF3, MIR22HG, GALNT3, SI, TMEM243, MT1HL1, GUCY1A1, KLF13, GNG11, HMGCS2, MXRA7, WTAP, FGFR3, PENK, PAX5, ADAMDEC1, BTF3P11, RASGRP2, SLC35A3, HACD2,
TCP1, ESRP1, HTATIP2, CD79B, POU2AF1, PHYH, CARMIL1, GSTM3, ADM, VTCN1, LTF, WEE1, ASRGL1, PDZK1IP1, QPRT, CD79A, CDKN1C, SPINK2, TSPAN5, PDPK1, S100A10, LYL1, MRPL18, S100A7, STX7,
HSD17B2, ST14, LEFTY1, IGF2BP3, CLDN7, MYO6, GAS6, ENTREP1, CSGALNACT1, BEX1, MBL2, SWAP70, CALB1, CLC, EPCAM, ELF4, CLTB, SYNE1, AGT, ZG16, PLTP, CXCL14, STAT3, DNAJC6, ISG15,
MYBL1, KCNJ16, SLC25A14, PXDC1, OAT, SLC39A4, ITGA6, SMURF2, GAD2, ZBTB38, RAB29, GPM6A, SLC26A2, CCNC, HSBP1, PCNP, ANXA3, E2F2, CLCA1, APOB, ATP5MG, UGT8, BBX, IRX5, RRAGC,
STMN2, MYLIP, DRAM1, SLC30A1, IL6R, DUSP8, PDE9A, AMD1, CXCL12, PRKCZ, FXR1, DAB2, ADGRG6, GRAMD2B, CAB39, ADD3, KRT19, GUCA2A, TIMM22, COBL, ANO3, GRIA2, PDLIM2, HHEX, ZNF165,
LGALS4, TCL1A, WDR91, PUF60, MPO, SPOCK1, HSPA2, ADAMTS1, ZBTB10, ZNHIT1, DDX3Y, ZNF586, ZSCAN18, CDH16, FBLN5, AQP1, MINK1, HMOX1, IFI6, MEP1A, RNF6, STXBP2, F13A1, CPE, FABP6
